PASK
Homo sapiens, Harmonizome dataset CM4AI KOLF21J CRISPRi Gene Perturbation Atlas

PAS domain containing serine/threonine kinase. This gene encodes a member of the serine/threonine kinase family that contains two PAS domains. Expression of this gene is regulated by glucose, and the encoded protein plays a role in the regulation of insulin gene expression. Downregulation of this gene may play a role in type 2 diabetes. Alternatively spliced transcript variants encoding multiple isoforms have been observed for this gene. [provided by RefSeq, Nov 2011] (NCBI Entrez Gene Database, 23178)

Set type: gene perturbation
Association: gene-gene perturbation associations by differential expression of gene A following perturbation of gene B
Measurement: gene expression by RNA-seq

Increased expression (295):
LRRC71, CNTNAP4, BBS5, PFN4, COL11A2, POTEM, TMIGD1, HSD3B7, GPR61, BCAS1, LILRB3, CD70, MTMR11, SFRP5, CST1, ARHGDIB, RGPD6, SEZ6L, OXER1, PNMA6F, KCNA2, RASGRF1, IGFL4, LDHD, KCNRG,
CA1, CABP4, TAL2, NRROS, TRPV5, BTC, RNASE6, TNNI1, TCHH, DCAF4L1, SLC25A45, GJB3, FGL2, RASA4B, LRRC56, MAGEA4, SERPINE3, NCKAP1L, TNFSF9, EVPL, STEAP4, FAM9B, SLC10A5, OR6J1, FGF6,
PRSS21, SCIN, ELMOD1, NPR3, CSNK2A3, LGALS2, CCNB3, PTGER1, MGARP, CD164L2, OR7A17, CRX, F2, TMEM121, SPINK13, HBZ, NAA11, MMP20, RHOJ, VWA5B2, LOC124909439, GBP3, HBG2, CXCL13, HTRA4,
KRT81, SRGN, XKR3, SPATA22, KHDC1L, GATA5, RHNO1, TMOD4, SELE, MYOCOS, CSNK2A2IP, SPMIP9, ZNF606-AS1, C17orf114, LOC122526780, MYMK, EZHIP, TERB2, ODAPH, GARIN1A, SLC49A3, TUBA4B, DLK2, DLK1, GOLGA6L4,
C3orf80, SNX29, PCDHA3, PCDHA2, FPR1, LOC112694756, SBK3, SIX6, CD274, WDR87, NR1I3, TMEM235, CYP3A4, ACE2, PCDHGC4, PNPLA1, TAS1R2, ABHD15, PTH, VCX3B, PRR4, C1QL2, POTEB3, HAPLN2, AKR7L,
PRSS53, MAMLD1, NDNF, POU2AF1, FAM209B, ENTPD8, C22orf42, PCDHGA3, MCCD1, RASGRP3, KCNN4, CD248, CLEC4C, SERPIND1, OR3A1, DES, VAX2, KCNS1, CXCR4, PF4, SLC7A9, F2RL3, SERINC4, TEKT5, CHI3L2,
OR4D2, HMGB4, MOBP, EFCAB12, MSMP, KLHDC1, SERPINB2, MGP, CFB, CFI, CTSF, CTSS, PPP1R14D, HOPX, COL6A5, CTXN3, VSTM1, MUSTN1, FGR, COL9A2, GDPD3, NT5C1A, BCL2A1, IL9R, NUTM2D,
ANXA1, STOML3, NKPD1, KCNK15, POTEI, PGM5, DEFB134, LRRC74B, APOL1, LAMP3, SYTL4, NLRP6, PTGDS, ZPLD1, PIK3R6, CD33, PDE8A, UGDH, NAA35, VPS13A, PLCXD2, JHY, GDAP2, MMAA, SP140,
IFIT2, TSPAN17, H1-10, CDON, NETO1, CFAP418, GATD3, PCOLCE2, LARS1, CNTN1, PGBD1, PPP1R9A, ANKRD37, ALKAL2, TRIM3, DST, PARD3, GIT1, CALR3, TTC28, MRGBP, LRRK2, AKR7A3, MID2, FAM161A,
NDRG2, GPR137B, DCAKD, FRY, COL4A3, EXOSC1, IPO9, TRIM44, HERPUD1, SPMIP11, COG5, CAPRIN2, ATP1B2, ZNF138, ADRA1A, GEMIN2, ZNF595, LZIC, PHLDA3, DENND11, RMP24, PPARA, FGD1, ITGB1BP1, DCAF11,
ATF7IP, RANBP17, RALGAPB, ASAH1, SCO1, ANKUB1, CCDC138, SDC3, KLF13, ARF4, TRIM4, AGL, ZFAND3, FAM90A1, GPR176, CERK, C1R, GBX1, SHC2, FGFR3, OR4D1, ST8SIA4, TEKT3, ENTPD5, TOX3,
R3HDM1, GIGYF2, ARL16, ACSS2, SLC6A16, URGCP, EPHX2, KATNIP, HTR1A, UFSP2, ZMPSTE24, POLR3A, LGR4, AP3S2, SGMS1, TTI1, LRRTM3, LDAF1, DROSHA, RSPH9

Decreased expression (162):
GHRHR, NBPF14, HAS1, ABCB4, GBA1, CYP4Z1, RAPGEF3, EMILIN2, POU2AF3, DACT3, ZNF711, ACSL5, SATL1, LMNTD1, NPB, ACOX2, FGF18, HDHD3, ASB14, ACOT6, HHEX, SCARA5, GJA5, HRH4, HMGCLL1,
PLEKHG7, CHADL, TOMM20L, SH2D7, CCR9, KCNJ8, KCNJ2, BGLAP, CXCR5, TDRD10, HSD17B1, EFCC1, MSR1, TMEM238L, TMEM272, SDR42E2, IP6K3, BCO1, MESP2, PCDH12, GLDN, CLUL1, TRHR, TDRD12, GOLGA8H,
CITED1, HAP1, RPS27A, H2AZ1, GPBP1L1, PSMA7, EFHC2, ACTN3, TWF2, NDST3, SLC30A3, DISC1, TENM2, SPAG9, ACKR3, NPTN, BDH2, CALCOCO2, SHLD2, SAAL1, MRPL22, METAP2, STRA6, RPS11, HMOX2,
MTO1, ZCWPW1, WDR1, NDUFAF5, FSTL3, GINS1, SEMG1, C7orf25, CNNM1, ABI3BP, BARD1, GNAI2, ABHD14B, RPL38, GNA13, RGMA, MCCC1, TAPT1, TBC1D1, TBL2, SH2D4A, TMEM208, E2F3, RILPL2, DMKN,
ITM2A, LMO7, ATP6V0A4, PCP4, AKR1D1, ODAD4, BLOC1S2, CNOT10, NDUFAF8, KRABD3, RNF212, SLC12A5, ARMCX6, ZFP36, SOX10, TBCA, PIM2, ANKMY2, WDR6, TOR3A, HLA-DMA, BORCS6, WWTR1, SENP2, CSTF3,
SLC1A3, TYMP, PPP4R4, DDB2, SMN1, FANCA, EIF3G, SYNGR2, EFNA3, TUBB2A, BBC3, BRPF3, OSBPL9, RPL32, PLA2G12A, PACSIN1, NCOA5, DNAJC8, ZDHHC18, STOX1, NTN1, CLDN10, IFI30, MAP7D2, TCTN2,
TRIM32, NTAN1, NRBF2, CHPF2, BET1L, COX8A, VKORC1L1, WASHC2C, EIF3M, ZNF649, SEC24D, MRPL38
